Gene set: trichostatin A-2084
Species: Homo sapiens
Database: Harmonizome dataset CMAP Signatures of Differentially Expressed Genes for Small Molecules
Set type: small molecule perturbation
Association: gene-small molecule associations by differential expression of gene following small molecule perturbation
Measurement: gene expression by microarray

Increased expression (100):
- PTX3 (pentraxin 3)
- ELF3 (E74 like ETS transcription factor 3)
- AQP3 (aquaporin 3 (Gill blood group))
- OASL (2'-5'-oligoadenylate synthetase like)
- DUSP6 (dual specificity phosphatase 6)
- CCNA1 (cyclin A1)
- IRF6 (interferon regulatory factor 6)
- CPA4 (carboxypeptidase A4)
- SERPINI1 (serpin family I member 1)
- BAMBI (BMP and activin membrane bound inhibitor)
- MCTP2 (multiple C2 and transmembrane domain containing 2)
- EFNB2 (ephrin B2)
- PLPPR4 (phospholipid phosphatase related 4)
- MLF1 (myeloid leukemia factor 1)
- DNAJC6 (DnaJ heat shock protein family (Hsp40) member C6)
- SLC30A1 (solute carrier family 30 member 1)
- GMCL1 (germ cell-less 1, spermatogenesis associated)
- NEAT1 (nuclear paraspeckle assembly transcript 1)
- DUSP1 (dual specificity phosphatase 1)
- PRKAR2B (protein kinase cAMP-dependent type II regulatory subunit beta)
- IRS2 (insulin receptor substrate 2)
- PCDH9 (protocadherin 9)
- MAP2K3 (mitogen-activated protein kinase kinase 3)
- INSIG1 (insulin induced gene 1)
- SLC25A44 (solute carrier family 25 member 44)
- PTGER4 (prostaglandin E receptor 4)
- MMP16 (matrix metallopeptidase 16)
- MCTP1 (multiple C2 and transmembrane domain containing 1)
- EFNA3 (ephrin A3)
- GLCE (glucuronic acid epimerase)
- TUFT1 (tuftelin 1)
- CDC42EP3 (CDC42 effector protein 3)
- FLRT3 (fibronectin leucine rich transmembrane protein 3)
- PI4K2A (phosphatidylinositol 4-kinase type 2 alpha)
- AVPI1 (arginine vasopressin induced 1)
- FABP4 (fatty acid binding protein 4)
- MERTK (MER proto-oncogene, tyrosine kinase)
- BAIAP2 (BAR/IMD domain containing adaptor protein 2)
- PDGFRA (platelet derived growth factor receptor alpha)
- H1-10 (H1.10 linker histone)
- SYT1 (synaptotagmin 1)
- SSBP2 (single stranded DNA binding protein 2)
- ASMTL (acetylserotonin O-methyltransferase like)
- BCL6 (BCL6 transcription repressor)
- RPS6KA2 (ribosomal protein S6 kinase A2)
- TAOK3 (TAO kinase 3)
- CCN2 (cellular communication network factor 2)
- TBPL1 (TATA-box binding protein like 1)
- ST3GAL5 (ST3 beta-galactoside alpha-2,3-sialyltransferase 5)
- BMP6 (bone morphogenetic protein 6)
- ABTB2 (ankyrin repeat and BTB domain containing 2)
- MMP1 (matrix metallopeptidase 1)
- EPPK1 (epiplakin 1)
- SH3GL3 (SH3 domain containing GRB2 like 3, endophilin A3)
- PMAIP1 (phorbol-12-myristate-13-acetate-induced protein 1)
- NEDD9 (neural precursor cell expressed, developmentally down-regulated 9)
- CXCR4 (C-X-C motif chemokine receptor 4)
- ANGPTL4 (angiopoietin like 4)
- SUGP1 (SURP and G-patch domain containing 1)
- TUBB2B (tubulin beta 2B class IIb)
- GCDH (glutaryl-CoA dehydrogenase)
- ID4 (inhibitor of DNA binding 4)
- RHOB (ras homolog family member B)
- CORO1A (coronin 1A)
- GFPT2 (glutamine--fructose-6-phosphate transaminase 2)
- LMCD1 (LIM and cysteine rich domains 1)
- NEDD4L (NEDD4 like E3 ubiquitin protein ligase)
- ARG2 (arginase 2)
- PTPN1 (protein tyrosine phosphatase non-receptor type 1)
- CCL20 (C-C motif chemokine ligand 20)
- CTH (cystathionine gamma-lyase)
- STC1 (stanniocalcin 1)
- RGL1 (ral guanine nucleotide dissociation stimulator like 1)
- DENND3 (DENN domain containing 3)
- SAT1 (spermidine/spermine N1-acetyltransferase 1)
- CRISPLD2 (cysteine rich secretory protein LCCL domain containing 2)
- KIF5C (kinesin family member 5C)
- CLDN8 (claudin 8)
- PCYT2 (phosphate cytidylyltransferase 2, ethanolamine)
- TNIK (TRAF2 and NCK interacting kinase)
- IL11 (interleukin 11)
- ELOVL4 (ELOVL fatty acid elongase 4)
- ADRB2 (adrenoceptor beta 2)
- ARHGAP6 (Rho GTPase activating protein 6)
- TRAFD1 (TRAF-type zinc finger domain containing 1)
- DUSP5 (dual specificity phosphatase 5)
- RAB11FIP1 (RAB11 family interacting protein 1)
- DHRS2 (dehydrogenase/reductase 2)
- RGS4 (regulator of G protein signaling 4)
- BMAL1 (basic helix-loop-helix ARNT like 1)
- RNF24 (ring finger protein 24)
- GMPR (guanosine monophosphate reductase)
- LYPD3 (LY6/PLAUR domain containing 3)
- TPST2 (tyrosylprotein sulfotransferase 2)
- TESK2 (testis associated actin remodelling kinase 2)
- SQLE (squalene epoxidase)
- HOXA1 (homeobox A1)
- NFIL3 (nuclear factor, interleukin 3 regulated)
- GLRX (glutaredoxin)
- ATG2A (autophagy related 2A)

Decreased expression (100):
PTPN9, LIF, KEAP1, POGK, ZZZ3, MAP3K6, SNUPN, SUV39H1, NNMT, NSD1, GABPA, ARHGEF10L, SMYD5, NLRX1, MEPCE, ASTE1, STBD1, AXIN1, SH2D4A, SMAGP, NACC2, CBR3, SIM2, COA7, PALB2,
PPAN, SERPINH1, CYTH2, ATF1, TRIOBP, HAS2, ZNF692, DHX35, KMT5B, MMACHC, RCC1L, METTL1, SRSF4, LUC7L2, SETD1B, USP21, METTL8, RBM4B, TMEM39B, HMGA2, IL4R, DEPDC1, FAM111A, KLHL27, BRD1,
MSL1, INTS14, FOXA1, E2F8, TGFB1I1, CAND2, GBX2, INHBB, SLTM, XBP1, BCAR3, LMNB1, AP5S1, ARHGEF16, ZBED1, PLK1, SFMBT1, SETMAR, FST, FOSL1, ATAD2B, PARP12, ADNP, PXDC1, CDK5RAP2,
SMARCAL1, FADD, IL7R, GPR87, AKAP8, PEF1, B3GNT3, TNFRSF12A, RIN2, INPP5E, TLCD3A, KAT6B, LPAR1, ADORA2B, NUPR1, CLCF1, NMI, PHF11, IMPACT, NME6, CUL1, PDLIM2, VEGFC, ZNF165, AKR1B1
